Organism: Homo sapiens
Source: Enrichr library LINCS L1000 Chem Pert
Set type: genes differentially expressed after treatment with a drug or compound
Resource: https://clue.io/

Up-regulated or higher (214):
MLLT11, CD164, ZP2, CDK13, PROS1, MTERF3, RNH1, WASHC3, GNB5, MRPL33, CPNE6, REEP4, ADAM23, BNIP3, ADH5, TAF7L, FERMT2, DAG1, EHD2, MCOLN1, KAT2B, GABRA6, SHTN1, CCDC144A, NABP2,
TCP10L3, CRISP1, NPAS2, ATF7IP, GADD45A, ELK1, EN1, GAR1, APBA1, EXOC7, ZSCAN12, IGHM, HTR5A, ALMS1, PGM1, ARHGAP28, FOXC2, ANXA11, FUT1, FZD9, COL1A1, CIZ1, RHOV, DKC1, COPS7B,
PLPP1, HLA-C, TCF20, EIF2D, ARHGAP35, CDKL3, CYP1A2, RXYLT1, CYP11A1, CPNE3, HOMER3, GNAI3, NPTN, COPZ2, RADX, NAXD, TGFB2, KCNA2, ITGA10, CA12, ARFGEF1, DLK2, ITGA8, GNA15, FKBP3,
ARG2, PNLIPRP2, APAF1, GRK6, AIMP1, FRMPD1, APOE, UBE2C, TMEM97, PLXNA1, NR2F6, NOTCH1, BAX, EPHA3, ADCYAP1, FZD1, C6orf120, AHCYL2, HNRNPH2, AMACR, NCR3, CACNA1D, ZNF586, HOXB9, PDLIM4,
ITSN1, CDO1, CCR3, CTSS, TGFBR2, DST, RAB3GAP2, NFATC3, CFH, ALCAM, ATP6V0A2, GRN, ZZEF1, APLNR, CTNNA1, ABRAXAS2, CREG1, MEIS3P1, ENDOU, TRIM2, IGSF3, COPS8, NR0B2, TAF9B, ZNF84,
ZNHIT1, BLTP1, ATRX, DPM2, LAP3, CSF2RA, C6orf47, DCTN5, ZRSR2, PLS1, HSPH1, ARL4C, DUOX2, ANKRA2, AMZ2, HMOX2, NR3C2, ANXA9, ZSCAN16, KIR3DL1, CELSR3, PRKCQ, KIF18B, ORC1, POLR1HASP,
CMPK1, RPA1, ZNF512B, DDX52, NPEPL1, KCNQ1, KDM6A, FRS2, NR3C1, ABCA3, MAP3K4, RETREG2, ZPBP, MELK, AKR1C3, CD2AP, DMTN, CHRNA3, H2AX, ZNF839, ACOX1, APEH, GOLGA1, ERBB3, CYP2U1,
ITGB4, OPCML, PRPF18, FAM182B, CAPG, GPER1, GUCY1B2, GP6, GAL, AURKA, DHRS12, ETAA1, ACOT11, ZYX, ESR1, CACNA1F, DAPK1, NSG2, ARID1A, C2CD2L, ZNF93, ABI2, IL17RC, HERC6, DNAH3,
GUCY1B1, CCNA1, C5, NUDCD3, AQP4, DLG4, TEDC2, GHR, HLA-F-AS1, CHRDL1, CDS2, MAP2K2, NR0B1, COL18A1

Down-regulated or lower (161):
KBTBD2, FGA, HERC2P3, ADD3, CD52, RGS2, JPT2, DNAI2, ANKRD12, CYP2A7P1, GET1, ADGRE3, CYFIP2, DHX34, CDK5RAP3, PLA2G2E, LAGE3, EPHA3, ADM, CMKLR1, GGCX, AK2, COA1, NTRK2, RBM12B,
DDX3X, EIF4A1, NUSAP1, CAD, BAHCC1, CRHR2, CXCR4, KNG1, CSPG5, CALY, AMD1, CBS, GAPDH, CAMSAP1, KCNK15, DAXX, FTSJ1, EIF3M, JMJD6, TMPRSS3, GORASP2, DTNA, ZNF395, BMP4, CDHR5,
TP53BP1, BTK, GTF2H5, STX4, ADCY1, PTPN1, ELAVL1, ATP6V1D, DCHS1, B3GALT1, ADAMTS12, GHITM, HAVCR1, DKK3, FHL2, AICDA, ARHGAP25, DNAJC6, CD7, GNG11, L1CAM, DEGS1, NUS1P3, BUB1, CTRL,
B4GALT7, EIF2AK1, MYL9, CEP43, C2CD2, HFE, HROB, ATP6V0E1, CASP3, BRD3, RPA3, DOCK6, MCF2L, RUVBL1, EYA2, GNPDA1, BCR, TCERG1, AP3D1, DNAH17, ALMS1, AKR1A1, SMNDC1, PRR14L, BICD2,
ACTR2, SH3BP5, ARHGEF40, AKIRIN2-AS1, MNAT1, AIMP2, CD28, FKBP1A, PCM1, GNAS, RECK, AGXT, CADM4, H2BC9, PTPRF, BLZF1, ASGR1, LYRM1, MYO1F, NPR2, DMAC2L, HLA-DMA, TSPAN3, ARID5B, VIPAS39,
METRN, RAC2, L1TD1, APC2, CACNG2, OXA1L, STAT5B, H2AC16, ZXDC, BABAM2, FAIM, KDM3A, KLHL27, FBXO28, MAPKAPK2, TSPAN6, ELAC1, CISD1, MPP3, CCHCR1, BIN1, BBS4, CTNND1, CLEC7A, FOXI1,
RPN1, TMCO1, DOK4, PSPH, MST1R, IL1A, AKAP10, TSKU, AASDHPPT, ASMT, IPPK

Set: CPC002 HA1E 6H-trichostatin a-10.0
